Gene list: 6hr papaverine
Species: Rattus norvegicus
Database: Enrichr library TG GATES 2020
Set type: genes differentially expressed in rat or human cells and tissues after a compound
Resource: https://toxico.nibiohn.go.jp/english/

Genes (161):
Abcb1a, Ablim3, Acer2, Acsm2, Acsm3, Adra2b, Akap5, Akr1d1, Alas1, ALDR5, Alkbh1, Ammecr1l, Por, Arhgef40, Atosa, B3gnt2, Baiap2l1, Bcl2l11, Bmpr2, Brcc3-ps7, Btg2, C2h1orf162, Cacna1d, Casp12, Ccdc125,
Ccl26, Ccn2, Cdc42ep4, Chordc1, Cited2, Cldn25, Clec2d2l2, Cmpk2, Crip1, Crybg2, Ctla2a, Cxcl10, Cyp17a1, Cyp2j4, Ddit4, Ddx20, Dennd1b, Dhcr7, Dixdc1, Duoxa1, Edc3, Efna1, Eml4, Enc1, Eri2,
Fam180a, Fbxw17, Fcgr3a, Foxa1, Fxyd5, Gadd45b, Gpatch8, Gucy1b2, Helz2, Herpud1, Hmgcr, Hsd17b2, Id2, Id3, Ier3, Ier5, Il1a, Il1b, Il6r, Impact, Ip6k2, Irf2bp2, Irs3, Isg15, Jun,
Kalrn, Kank1, Kat2b, Klf13, Klf15, Klf9, Kmt2e, LOC100366216, LOC100912041, LOC100912093, LOC684841, Lpar6, Lpin1, Ly6e, Map2k6, Me3, Mfsd2a, Mid1ip1, Mpeg1, Mpzl2, Mylip, Nek1, Nfil3, Nfkbiz, Ngdn,
Nr0b2, Nrip1, Pdgfrb, Pdk4, Per1, Phgdh, Phlda3, Pkib, PLAC9A, Pnrc1, Ppcs, Ppp1r14a, Proser2, Pycard, R3hdm2, Rapgef4, Rbpj, Rnf125, Rora, Rprm, Rsrp1, RT1-Ba, Rtn4rl1, Rtp3, S1pr1,
S1pr2, Sall1, Sgk1, Sik1, Slc25a25, Slc25a32, Slc7a5, Sltm, Spsb4, Stac3, Stambpl1, Stbd1, Stx2, Sult2a2, Synpo, Tap1, Tgif1, Thoc5, Tiparp, Tob2, Tom1l2, Tp53inp1, Traf3ip2, Tsku, Tspo,
Tspyl4, Ugt2b34, Usp2, Usp46, Vav2, Vnn1, Wsb1, Zfp354a, Zfp36l1, Zfp420, Zscan5b
